Organism: Homo sapiens
Source: Harmonizome dataset LINCS L1000 CMAP Signatures of Differentially Expressed Genes for Small Molecules
Set type: small molecule perturbation
Association: gene-small molecule associations by differential expression of gene following small molecule perturbation
Measurement: gene expression by L1000 assay

Increased expression (142):
TFPI KRT19 TMOD1 LAMC2 DUSP4 CCNG2 CFB PHYH MET 1060P11.3 AOX1 FXYD5 FN1 NAB1 BMP4 CILP APOD SSPN CXCR4 DDAH2 TMSB15A HLA-E ARMCX1 LTBP2 SEL1L3
FAM50A COCH ALDH1A3 SCNN1A FSTL1 TNFSF10 RGS5 TPBG SYT17 PEX11A FBLN1 PDGFC TCF4 LGALS1 AMIGO2 DPYSL2 CSGALNACT1 IFNAR1 FHL1 RRAS PECAM1 LXN MTMR11 ATP9A TNFAIP2
DUSP6 GPX4 PPL VTCN1 AHNAK ITGB4 PLXNB2 PXDN VAT1 TIMP2 TLE4 RARRES1 CRABP1 MT1M SEPTIN10 GPX1 CTSB GPX3 SPINT1 CRIP2 CREBL2 SDC4 PTK2B LY75 BBOF1
MZT2A INHBA BHLHE41 CHRDL1 SOX4 TPM2 PBXIP1 SLC67A1 TFPI2 GSN DNAJB2 FAXDC2 MDK ACTC1 PROM1 CIB1 GPR137B EZR RBPMS SLC16A3 SLC25A24 MYL9 MAFF KDM3A AKAP12
PBX1 MGLL SLC35G2 VCAN POLD4 MME TGM2 MT1F ASAP2 LEPROT IDS FEZ1 EMP1 PSCA DUSP5 FABP4 TPP1 FZD1 TNS3 ANXA5 ABCC3 CRIP1 AHNAK2 MFGE8 FZD7
TNIP1 ADIRF RBKS PLIN1 MUC1 KLHL9 CES1 KRT8 KRT7 MXRA5 PLAAT3 STC1 PFKFB3 G0S2 TGFB1I1 ARMCX2 HBP1

Decreased expression (67):
YKT6, LSM5, GGCT, C1QBP, PBK, CDC20, RAD51C, AUTS2, PSAT1, CDC45, CDC6, AURKB, APOBEC3B, POLE2, FOXM1, CXCL1, MCM10, CAB39, ODC1, GARS1, CENPA, CDC25A, KPNA2, CCNF, PEG3,
BUB1, CCNB2, NOP56, CDC7, TARP, RAD9A, DDIT4, PSRC1, H2AZ1, SNAP25, TESC, FGFR3, TPX2, FEN1, PLK1, SPP1, ATF5, PHGDH, SKP2, KIF20A, TMEM97, AQP3, CIT, HSPA8, CDCA3,
CKS2, TSPAN8, UBE2S, COL1A1, C4BPA, CD320, DLK1, TRA2B, CCNA2, CDK2, HACD3, HMGB2, GAL, AURKA, POLR3K, NDP, BIRC5

Set: BRD-K94012289_OSI-027_MCF10A_24_h_0.37_um
